Organism: Homo sapiens
Source: Enrichr library LINCS L1000 Chem Pert
Set type: genes differentially expressed after treatment with a drug or compound
Resource: https://clue.io/

Up-regulated or higher (29):
ANKRD12 BCAR3 BPESC1 CD81 CLEC16A CLN3 DMWD EP300 ERG ERG28 EXT1 HOMER2 HSPH1 HUNK IFT81 IMPG1 ITGBL1 KIF17 LRPAP1 LY75 MELK MTMR7 PAFAH1B3 PCLAF PSIP1
PTK2B SMNDC1 SYNGR3 ZXDB

Down-regulated or lower (12):
- ABCA5 (ATP binding cassette subfamily A member 5)
- ADH5 (alcohol dehydrogenase 5 (class III), chi polypeptide)
- ATP2B2 (ATPase plasma membrane Ca2+ transporting 2)
- CARMIL1 (capping protein regulator and myosin 1 linker 1)
- CDC14B (cell division cycle 14B)
- EBP (EBP cholestenol delta-isomerase)
- KEAP1 (kelch like ECH associated protein 1)
- LONP2 (lon peptidase 2, peroxisomal)
- MYC (MYC proto-oncogene, bHLH transcription factor)
- TMCO1 (transmembrane and coiled-coil domains 1)
- TSPAN6 (tetraspanin 6)
- ZNF79 (zinc finger protein 79)

Gene list: CPC020 A375 6H-BRD-K35573744-10.0
